# LJP005 MDAMB231 24H-geldanamycin-0.37

Organism: Homo sapiens
Source: Enrichr library LINCS L1000 Chem Pert
Set type: genes differentially expressed after treatment with a drug or compound
Resource: https://clue.io/

Up-regulated or higher (29):
CBLB COL3A1 CRYAB CXCL5 DAPK1 DHDDS EFEMP2 EIF4B FADS1 FAM117A GATA3 GJA1 GPC1 HACD3 HMGCR HMGCS1 KDELR3 KIF14 KIF20A MAGED2 MPPED2 PPBP SELENOP TGFBR3 TRPS1
TSPAN13 TWIST1 YIPF5 ZNF91

Down-regulated or lower (54):
- ADRB2 (adrenoceptor beta 2)
- AREG (amphiregulin)
- ATF3 (activating transcription factor 3)
- CCND1 (cyclin D1)
- CCNE2 (cyclin E2)
- CD58 (CD58 molecule)
- CDC45 (cell division cycle 45)
- CPA3 (carboxypeptidase A3)
- DDB2 (damage specific DNA binding protein 2)
- DHFR (dihydrofolate reductase)
- DKK1 (dickkopf Wnt signaling pathway inhibitor 1)
- DST (dystonin)
- DTL (denticleless E3 ubiquitin protein ligase adapter)
- DUSP4 (dual specificity phosphatase 4)
- DUSP6 (dual specificity phosphatase 6)
- ELK3 (ETS transcription factor ELK3)
- EPHB2 (EPH receptor B2)
- EREG (epiregulin)
- ETV1 (ETS variant transcription factor 1)
- F3 (coagulation factor III, tissue factor)
- FABP5 (fatty acid binding protein 5)
- FOSL1 (FOS like 1, AP-1 transcription factor subunit)
- G0S2 (G0/G1 switch 2)
- GEM (GTP binding protein overexpressed in skeletal muscle)
- GGH (gamma-glutamyl hydrolase)
- GINS2 (GINS complex subunit 2)
- HAT1 (histone acetyltransferase 1)
- ID1 (inhibitor of DNA binding 1)
- IER3 (immediate early response 3)
- ITGA6 (integrin subunit alpha 6)
- JAG1 (jagged canonical Notch ligand 1)
- KLF4 (KLF transcription factor 4)
- LGALS3 (galectin 3)
- MALL (mal, T cell differentiation protein like)
- MARCKS (myristoylated alanine rich protein kinase C substrate)
- MCM3 (minichromosome maintenance complex component 3)
- MCM4 (minichromosome maintenance complex component 4)
- MET (MET proto-oncogene, receptor tyrosine kinase)
- NEDD4 (NEDD4 E3 ubiquitin protein ligase)
- PHLDA1 (pleckstrin homology like domain family A member 1)
- PHLDA2 (pleckstrin homology like domain family A member 2)
- PLAC8 (placenta associated 8)
- PLAT (plasminogen activator, tissue type)
- PODXL (podocalyxin like)
- POLE2 (DNA polymerase epsilon 2, accessory subunit)
- PRIM1 (DNA primase subunit 1)
- PRKCA (protein kinase C alpha)
- RPIA (ribose 5-phosphate isomerase A)
- RRM2 (ribonucleotide reductase regulatory subunit M2)
- RRS1 (regulator of ribosome synthesis 1)
- S100P (S100 calcium binding protein P)
- SERPINE1 (serpin family E member 1)
- TIPARP (TCDD inducible poly(ADP-ribose) polymerase)
- TYMS (thymidylate synthetase)
